Gene list: H3F3A Mutation (K27M -  mutation of key residues in histone H3.3) human GSE34824 sample 1229
Species: Homo sapiens
Database: Enrichr library Gene Perturbations from GEO
Study: GSE34824
Set type: genes differentially expressed after knockdown, knockout, mutation or overexpression of the named gene
Resource: http://www.ncbi.nlm.nih.gov/geo/

Up-regulated or higher (285):
ACTB, ACTG1, ADD3, ADGRL3, AGT, ANKRD36B, ANOS1, APLNR, ARPP19, ATP1B1, ATP5F1C, ATP5ME, B3GAT2, BAALC, BASP1, BBOX1, BCHE, BMI1, BZW2, C11orf96, C12orf75, C1S, CALM2, CAMK2N1, CCND2,
CD24, CDK5R1, CDO1, CENPV, CEP170, CHCHD2, CHCHD7, CHI3L1, CKB, CLEC2B, CNRIP1, CNTN1, COL3A1, COLEC12, COX6A1, COX7A2, COX7C, COXFA4, CPE, CRISPLD1, CRMP1, CRY1, CTHRC1, CTNNA2, CXCL10,
CXCL14, CXCL6, CXCL8, CYCS, DAZ3, DBI, DCX, DLK1, DNER, DSTN, DYNLL1, ECM2, EFEMP1, EID1, EIF4G2, ELAVL4, ENOPH1, EPB41L3, EYA1, FABP7, FCGBP, FGF13, FSTL5, FTH1P5, FXYD6,
GABRB1, GAPDH, GBP1, GDI1, GFAP, GJA1, GLIS3, GLUD1, GNAS, GPM6A, GPR137B, GRIA2, H19, H2AZ1, H3P6, H4C3, HBG2, HMGB2, HMGN3, HS3ST1, HSPB8, HTRA1, IBSP, ID2, ID4,
IER2, IFI16, IFI44L, IFIT1, IFIT3, IGFBP7-AS1, ISG15, ITIH5, ITM2A, ITM2C, JUN, JUND, KCND2, KDM1A, KIF5B, KLF6, KLRC1, LAP3, LGALS1, LHFPL3, LIMCH1, LINC01094, LMNB1, LOC728825, LPCAT1,
LPL, LRATD2, LRRC55, LSM7, LTF, LUM, MAFB, MAGED4B, MAP1B, MAP2, MAP9, MARCKS, MARCKSL1, MET, MGARP, MIF, MIR1244-3, MLLT11, MRPS21, MSMO1, MSN, MT-ATP6, MT-CO1, MT-CO2, MT-ND2,
MT-ND3, MT-ND4, MT3, MYC, NACA4P, NAMPT, NAP1L3, NCAN, NDN, NDUFA1, NDUFS5, NEFM, NELL2, NFIA, NICOL1, NMB, NNMT, NTM, NXPH1, OGN, OLIG1, OPCML, ORC6, OSBPL8, PARK7,
PBX3, PEA15, PEBP1, PEG10, PEG3, PFDN2, PHACTR3, PKDCC, PKIA, PMP2, PPA1, PPP1CC, PRDX1, PRKAR2B, PROM1, PRR11, PSD3, PTMA, PTMAP5, PTN, PTPRZ1, PTX3, PXYLP1, QPCT, RAB10,
RADX, RAN, RASEF, RBP1, RHOBTB3, RIT2, RNF175, RNF182, RNF19A, ROBO1, RPL6, RPSA, RTN1, RTN4, RUFY3, S100A6, S1PR3, SATB1, SCOC, SDCBP, SERPINA3, SFRP2, SLC10A4, SLC38A1, SLC38A2,
SLC7A11, SLIT2, SMAD1, SOX11, SOX2, SPARC, SPP1, SRP14, SRP9, STMN2, STMN4, SYT1, SYT4, TAGLN2, TAGLN3, TCF7L2, TENM2, TENM3, THBS4, TIMP1, TMA7, TMEM14A, TMEM170B, TMEM255A, TMEM47,
TMSB10, TMSB15A, TMSB4X, TNC, TNFSF13B, TRAM1L1, TRIB2, TRIM2, TSPAN13, TSPYL4, TSPYL5, TUBA1A, TUBA1B, TUBB, TUBB2A, TUBB2B, TUBB3, TUBB4B, UBB, UBL3, UBL5, UCHL1, UQCRH, VCAM1, WASF1,
WDR82, XYLT1, YBX1, YWHAG, YWHAQ, YWHAZ, ZCRB1, ZEB1, ZNF503, ZNF721

Down-regulated or lower (315):
RPS29, HSPB1, PRDX4, PLP1, RPL13A, IRF2BPL, TMEM123, SLC44A1, H2BC12, SCRG1, SGK1, TANC1, PRTFDC1, DPM1, HERC2P9, HSD17B10, S100A16, JTB, RBBP7, ODC1, SMIM3, SERINC5, PHYHIPL, ENC1, SLC25A5,
BNIP3, ATP1A1, GADD45A, RPS23, TOMM7, TTC14, NEAT1, RDH11, LIPA, RHOA, CLU, PGAM1, RPL35, ATP1B3, ITM2B, DPY19L3, RHOU, FAM133B, ZNG1A, RPL36, MBP, HDHD2, NRN1, MGLL, GNG5,
SEC11A, GLDC, HMGN1, TMED10, TSPAN7, LMO2, RNASEK, ARMCX6, COL11A1, SLIRP, SYNM, GABARAP, EIF4H, BAG3, ZBTB20, TMEM158, SRPX, HSPA8, ATP5MJ, P4HA1, ZMAT3, ARF4, NDRG1, PLS3, ATP5F1A,
IFITM2, RPS12, GLUL, LDHA, RPL17, KTN1, RPL5, WIF1, RPL36A, GPX3, PNMA1, ATP6AP2, RPL7A, SMOC1, IGFBP2, RAB9A, LRP4, CAPN2, FAM107A, LAMP1, RPL29, POSTN, ENO1, PDIA6, MYL6,
EEF1G, NPTX2, NTN4, CNIH1, HIF1A, APOD, ATRAID, LAMTOR1, TMEM100, UBE4A, OMG, RNF13, TSC22D1, SPRY2, TXNIP, CPSF3, GPNMB, IGFBP5, TMEM258, NAXE, RPN2, RACK1, SOX8, CTDSP2, RPLP1,
RPS26, MRPS6, VCL, DAD1, PSMG2, CRYAB, TP53INP2, FOXG1, MAPK1IP1L, SF3B1, TXNDC12, ACTN1, ARHGEF6, PEX1, TCEAL3, ACTA2, GAS1, SCG3, RPL24, IGHV4-31, RPL34, RPL26, SLC16A4, PSAP, SAT1,
MORF4L1, RHOC, ERMN, ALDOC, ASAP2, STARD7, SOX2-OT, LHX2, IMPDH2, GPX1, FZD7, SMS, SUB1, HSP90AA1, NCOR2, TCEAL9, RPL22L1, BEX3, CCNG1, PLLP, SELENOP, IL17D, ERH, CLDN11, COMMD6,
RPL12, H2AC6, ARMCX3, RPL10A, KAT2B, RPL32, CD63, ATP1A2, PDGFRA, LOC729680, RND3, PGK1, RPS19, GSN, MEST, RPL3, SRI, NOP53, ANXA2, PGM1, EIF3D, HSPA1A, NEDD8, KLHDC2, ENDOD1,
RPL21, RTRAF, FRZB, CREG1, APMAP, PSMA6, RIN2, ANXA2P2, TIMP4, GPR158, CAPZA2, ALCAM, HNRNPA1, RPL41, PAQR6, PRSS23, EIF3E, CCL3, RPL7, RPL13, CDIPT, RPL8, HNRNPH1, CHRDL1, KCTD12,
MRPS17, CXCR4, MGP, RPS4X, VCAN, ADM, PTTG1IP, RASSF2, VKORC1, HEXB, DDIT4, PRCP, LINC00537, NIPSNAP2, CAV1, CDK6, TAF7, KANK2, RPL13AP6, STOM, PLPP3, C5orf15, HEPACAM, PRKD1, RPS2,
PROS1, HSPA1B, RPL36AL, MEIS2, DIPK2A, ARHGAP21, APEX1, ITGAV, COL16A1, GBE1, IRAK1, SEC61G, SLAIN1, EIF3L, SSR4, EEF1B2, PPT1, FMNL2, RPS27, ARPC2, SPOCK1, RPS3, RPS4Y1, LOC100506844, APP,
RPL30, HBA1, ZCCHC24, RBM48, PTGDS, TPI1, ANP32B, PLPP4, H2AC19, RARRES2, IARS1, BNIP3L, TRIM9, PSMC6, RPL11, SRSF5, MTHFD1, SELENOF, RGS1, CYAT1, MYCN, CD59, CTNNB1, TIAM1, ACTR10,
SUCO, SCG2, SCG5, BEX1, TMX1, PABPC1, MOBP, FABP5, NPIPB5, KDELR2, EGR2, RPS14, CNN3, TCEAL4, TF
